# CAY-10397-7087

Organism: Homo sapiens
Source: Harmonizome dataset CMAP Signatures of Differentially Expressed Genes for Small Molecules
Set type: small molecule perturbation
Association: gene-small molecule associations by differential expression of gene following small molecule perturbation
Measurement: gene expression by microarray

Increased expression (100):
AAMDC, ACVR2A, AKR1C2, APLP1, ARG2, ARHGEF12, ARRB2, ATM, BAZ2A, BBOF1, BMPR2, BTN3A1, CACFD1, CCPG1, CFLAR, CHPF, CHST10, CLN8, CLTB, CNKSR1, COBL, COBLL1, CTSF, CYP27A1, CYRIB,
DDAH2, DUSP8, ECM1, ENDOD1, EPOR, FAS, FPGS, GNB1L, GPER1, HBEGF, HLCS, HOMER3, ICOSLG, IFI30, IL1RAP, KIAA0930, KLHL24, KRT8P12, LRRC37A3, LRRFIP1, MAST4, METTL1, MFSD11, MR1, MTERF4,
NRSN2, NSUN5P1, OR7E47P, P2RY6, PAGR1, PCGF2, PDLIM4, PHIP, PLEKHA6, PLXNA1, PRR3, PTHLH, RAD54B, RNASE4, RNF41, SAMD9, SAYSD1, SEMA3F, SEMA4C, SENP6, SFTPB, SIPA1, SLC27A2, SLC2A6, SLC35C1,
SLC35E1, SMARCD1, SNRPA1, SNTA1, SNX27, SPOUT1, SPSB1, SSH3, ST3GAL5, ST6GAL1, STOM, SULT2B1, TGFB3, TMA16, TOR4A, TUBA3C, TUBB2B, ULBP2, VCPIP1, WDR13, WDR4, XRCC4, ZNF350, ZNF426, ZNF451

Decreased expression (98):
- BPHL (biphenyl hydrolase like)
- BRIP1 (BRCA1 interacting DNA helicase 1)
- GABPA (GA binding protein transcription factor subunit alpha)
- PAIP2B (poly(A) binding protein interacting protein 2B)
- RMND1 (required for meiotic nuclear division 1 homolog)
- RNF19A (ring finger protein 19A, RBR E3 ubiquitin protein ligase)
- DCLRE1A (DNA cross-link repair 1A)
- ZDHHC14 (zDHHC palmitoyltransferase 14)
- SAMHD1 (SAM and HD domain containing deoxynucleoside triphosphate triphosphohydrolase 1)
- IGBP1 (immunoglobulin binding protein 1)
- SLC25A28 (solute carrier family 25 member 28)
- METTL25B (methyltransferase like 25B)
- RNF31 (ring finger protein 31)
- NPY1R (neuropeptide Y receptor Y1)
- DCBLD2 (discoidin, CUB and LCCL domain containing 2)
- ZDHHC18 (zDHHC palmitoyltransferase 18)
- EXOC5 (exocyst complex component 5)
- PRSS22 (serine protease 22)
- CLN6 (CLN6 transmembrane ER protein)
- MAP3K2 (mitogen-activated protein kinase kinase kinase 2)
- LYPD3 (LY6/PLAUR domain containing 3)
- BOLA1 (bolA family member 1)
- MINDY3 (MINDY lysine 48 deubiquitinase 3)
- MRPL28 (mitochondrial ribosomal protein L28)
- THAP7 (THAP domain containing 7)
- PGAP6 (post-GPI attachment to proteins 6)
- EML4 (EMAP like 4)
- MAGEF1 (MAGE family member F1)
- EPPK1 (epiplakin 1)
- CARD8 (caspase recruitment domain family member 8)
- NSUN6 (NOP2/Sun RNA methyltransferase 6)
- SMARCB1 (SWI/SNF related BAF chromatin remodeling complex subunit B1)
- PLK2 (polo like kinase 2)
- RCBTB2 (RCC1 and BTB domain containing protein 2)
- CLK4 (CDC like kinase 4)
- TNFRSF12A (TNF receptor superfamily member 12A)
- CCNO (cyclin O)
- ERN2 (endoplasmic reticulum to nucleus signaling 2)
- FBXL15 (F-box and leucine rich repeat protein 15)
- LNPEP (leucyl and cystinyl aminopeptidase)
- NADSYN1 (NAD synthetase 1)
- QTRT1 (queuine tRNA-ribosyltransferase catalytic subunit 1)
- ODR4 (odr-4 GPCR localization factor homolog)
- IRAK4 (interleukin 1 receptor associated kinase 4)
- REV3L (REV3 like, DNA directed polymerase zeta catalytic subunit)
- TMEM209 (transmembrane protein 209)
- GALNT14 (polypeptide N-acetylgalactosaminyltransferase 14)
- PLXNB3 (plexin B3)
- NTSR1 (neurotensin receptor 1)
- CRIP1 (cysteine rich protein 1)
- BCAS3 (BCAS3 microtubule associated cell migration factor)
- TCTN2 (tectonic family member 2)
- LDAF1 (lipid droplet assembly factor 1)
- EPHB6 (EPH receptor B6)
- RHOC (ras homolog family member C)
- PLEKHA2 (pleckstrin homology domain containing A2)
- PEX26 (peroxisomal biogenesis factor 26)
- SERPINB8 (serpin family B member 8)
- DCAF13 (DDB1 and CUL4 associated factor 13)
- H1-0 (H1.0 linker histone)
- URM1 (ubiquitin related modifier 1)
- SGPP1 (sphingosine-1-phosphate phosphatase 1)
- ZNF358 (zinc finger protein 358)
- TBCC (tubulin folding cofactor C)
- CBS (cystathionine beta-synthase)
- RPS6KB2 (ribosomal protein S6 kinase B2)
- ARID3B (AT-rich interaction domain 3B)
- P2RX5 (purinergic receptor P2X 5)
- SPANXC (SPANX family member C)
- MUM1
- SETD6 (SET domain containing 6, protein lysine methyltransferase)
- PSENEN (presenilin enhancer, gamma-secretase subunit)
- SNAPC2 (small nuclear RNA activating complex polypeptide 2)
- NPM3 (nucleophosmin/nucleoplasmin 3)
- GRPR (gastrin releasing peptide receptor)
- NACC2 (NACC family member 2)
- EFNA4 (ephrin A4)
- PIM2 (Pim-2 proto-oncogene, serine/threonine kinase)
- PCOLCE (procollagen C-endopeptidase enhancer)
- RPL13P5 (ribosomal protein L13 pseudogene 5)
- AP1G2 (adaptor related protein complex 1 subunit gamma 2)
- LTBP2 (latent transforming growth factor beta binding protein 2)
- DNAJC1 (DnaJ heat shock protein family (Hsp40) member C1)
- SLC31A2 (solute carrier family 31 member 2)
- PDP1 (pyruvate dehydrogenase phosphatase catalytic subunit 1)
- MAPK3 (mitogen-activated protein kinase 3)
- VASH2 (vasohibin 2)
- TOMM22 (translocase of outer mitochondrial membrane 22)
- CRIP2 (cysteine rich protein 2)
- ANG (angiogenin)
- PCK2 (phosphoenolpyruvate carboxykinase 2, mitochondrial)
- OVGP1 (oviductal glycoprotein 1)
- KIF3A (kinesin family member 3A)
- EIF2AK2 (eukaryotic translation initiation factor 2 alpha kinase 2)
- CHRM3 (cholinergic receptor muscarinic 3)
- ZNF552 (zinc finger protein 552)
- PLCB3 (phospholipase C beta 3)
- KPTN (kaptin, actin binding protein)
